Organism: Homo sapiens
Source: Enrichr library LINCS L1000 Chem Pert
Set type: genes differentially expressed after treatment with a drug or compound
Resource: https://clue.io/

Up-regulated or higher (75):
AAGAB, AASS, ACIN1, ADAMTS7, ADO, AIF1, AKAP8L, AKTIP, ANAPC5, APC2, APOF, ARL6IP4, ARSD, ASPN, ATP2A3, ATP2B2, AVP, BBIP1, BCLAF1, BFSP2, BIN3-IT1, BTN3A3, CAB39, CACNB2, CAPRIN1,
CASKIN2, CCNF, CDH4, CEP85, CEP97, COPS8, CPNE6, CST6, CTDSP2, CYP2A7, DEFB1, DPYSL3, DTNA, EML4, ERAP1, ESRRA, FAM184A, GABBR2, GATA3, GNG5, GOLGA1, GTF2H3, GUCY1B1, GYS1, HAVCR1,
HEMK1, HEXIM1, HSPA13, IL1R1, INF2, INTS3, JAG1, JPT2, KIF5C, LGALS8, LHCGR, MPP3, NPHP4, NR1H2, NRG1, PPP1R14B, PPP2R5D, PSMD10, PTK2B, PWP1, REEP5, TBC1D9B, TFDP2, UGDH, UTP14A

Down-regulated or lower (52):
- AAK1 (AP2 associated kinase 1)
- ABHD6 (abhydrolase domain containing 6, acylglycerol lipase)
- AKR1C1 (aldo-keto reductase family 1 member C1)
- ASAH1 (N-acylsphingosine amidohydrolase 1)
- ASRGL1 (asparaginase and isoaspartyl peptidase 1)
- ASXL2 (ASXL transcriptional regulator 2)
- B9D2 (B9 domain containing 2)
- BAHD1 (bromo adjacent homology domain containing 1)
- BAZ2A (bromodomain adjacent to zinc finger domain 2A)
- BMP2K (BMP2 inducible kinase)
- BTC (betacellulin)
- CALM1 (calmodulin 1)
- CDC14A (cell division cycle 14A)
- CEP72 (centrosomal protein 72)
- COL4A3 (collagen type IV alpha 3 chain)
- COX7C (cytochrome c oxidase subunit 7C)
- CSPG5 (chondroitin sulfate proteoglycan 5)
- CUL4B (cullin 4B)
- CUL9 (cullin 9)
- CYBB (cytochrome b-245 beta chain)
- CYP2E1 (cytochrome P450 family 2 subfamily E member 1)
- DAG1 (dystroglycan 1)
- DCTN5 (dynactin subunit 5)
- DDX23 (DEAD-box helicase 23)
- DNASE1L1 (deoxyribonuclease 1 like 1)
- DNTTIP2 (deoxynucleotidyltransferase terminal interacting protein 2)
- DRAP1 (DR1 associated protein 1)
- EIF4B (eukaryotic translation initiation factor 4B)
- FAT1 (FAT atypical cadherin 1)
- FKBP4 (FKBP prolyl isomerase 4)
- FOXM1 (forkhead box M1)
- GOLGB1 (golgin B1)
- HEY1 (hes related family bHLH transcription factor with YRPW motif 1)
- HNRNPL (heterogeneous nuclear ribonucleoprotein L)
- IGSF3 (immunoglobulin superfamily member 3)
- ITGB2 (integrin subunit beta 2)
- ITGB4 (integrin subunit beta 4)
- KAT8 (lysine acetyltransferase 8)
- KAZALD1 (Kazal type serine peptidase inhibitor domain 1)
- KIR3DL1 (killer cell immunoglobulin like receptor, three Ig domains and long cytoplasmic tail 1)
- LDLRAP1 (low density lipoprotein receptor adaptor protein 1)
- LIMK2 (LIM domain kinase 2)
- LINC00472 (long independently transcribed non-coding RNA 472)
- MAB21L1 (mab-21 like 1)
- NOP14-AS1 (NOP14 antisense RNA 1)
- PPP3R1 (protein phosphatase 3 regulatory subunit B, alpha)
- SLC27A3 (solute carrier family 27 member 3)
- STX1A (syntaxin 1A)
- TALDO1 (transaldolase 1)
- TCF12 (transcription factor 12)
- TRIO (trio Rho guanine nucleotide exchange factor)
- ZNF10 (zinc finger protein 10)

Gene list: CPC006 A673 6H-7b-cis-10.0
